# dipropylene-glycol

Organism: Homo sapiens
Source: Harmonizome dataset LINCS L1000 CMAP Chemical Perturbation Consensus Signatures
Set type: small molecule perturbation
Association: gene-small molecule associations by differential expression of gene following small molecule perturbation
Measurement: gene expression by L1000 assay

Increased expression (1):
- PPARG (peroxisome proliferator activated receptor gamma)

Decreased expression (2):
- APBB2 (amyloid beta precursor protein binding family B member 2)
- ADH5 (alcohol dehydrogenase 5 (class III), chi polypeptide)
